Organism: Homo sapiens
Source: CM4AI KOLF21J CRISPRi Gene Perturbation Atlas, Harmonizome

Up-regulated genes (223):
FLVCR1 TMPRSS11A KLC3 KYNU OTOF ASS1 SOST STOML2 NOX1 SOHLH1 CDH15 PRSS54 TMEM217 GLRA3 TAS2R1 GJB4 MYMK CHRM4 LYPD5 CFAP47 PRELP CCDC134 TMEM82 LY86 SLC30A5
HK3 CCR3 ITGA1 POTEE ZCWPW1 CPLX4 HTATSF1 CIMAP3 SEC14L2 WTAP CD33 RAB7B CAND2 CDH22 CDCA2 ITGAM COL19A1 HAPLN2 RD3 TNR RPS2 SELL DEPP1 HBA2 C3orf80
RGS4 CA4 PCDHB14 GTPBP1 ZNF441 SPMAP1 GH1 ATP2B3 CPB2 CEBPE POPDC2 SLCO2B1 ASTE1 ERAP2 CCDC116 FAM90A1 IGF2BP3 CMKLR1 THTPA DHH VEZF1 HSPA5 NCOA7 AZGP1 CARNS1
MLN PARP3 TEC KLRK1 GPN3 CXCL17 IGIP LTF LILRB3 CTDNEP1 PPP1R3C BMP8A PTPN22 PCDHGB2 MTUS2 RCVRN MCEE SPATA31G1 SPESP1 CSF3R TESPA1 ASB17 CITED1 CFAP61 ATP6V0D2
ISL2 IL23R TRMT44 C8orf74 C11orf52 PSORS1C1 SIM2 ZCCHC10 EMP2 MYO7B FAIM2 GBX1 CNGB1 XCL1 POSTN EGR3 CDAN1 CPNE6 TNFSF10 ZNF618 BOLA2 SLC11A1 RAX ART4 PRMT2
IFT80 PHOX2A B3GNT8 NUDT18 NECTIN4 GIMAP2 OTOP2 CACNG5 C20orf204 GALNT17 TMEM132C DRD2 IL27 TBC1D3L RPRD2 CACNG3 PCDHB11 PGS1 HTR1F C18orf63 XPNPEP2 IL3 KCNT1 GSTT2B EIF3B
GBX2 RPA4 WFDC10A THEMIS CNTFR TSPAN19 EFCAB7 RRH PPP1R3G SLC22A10 TCP11 EBF3 HSD3B7 ENTPD8 MCHR1 MAP6 TOP2A C9orf57 ASGR2 NPIPA3 WFDC11 GPR83 CCR1 MYPN LOC124904542
NPAS4 OR2AT4 TTC16 SLC7A4 LOC114841035 IKZF2 INTS6L GLS2 VPS37D C8orf48 CERS3 SLC17A6 SLBP SLC6A2 PVRIG TEX13D ADIPOQ CABP4 GNGT2 PAX6 ARHGAP36 ADAD2 PATE4 PSMA8 BRF2
KRT72 ZNF648 KCTD3 PIGR WFDC9 THBD SLC6A18 CALCB KDM1B VN1R1 SIX2 EFCAB12 NAB1 CD164 SPACA5 TBX22 PRSS27 DPP6 TBX20 LRTM3 DLX3 SLC22A8 LAD1

Silenced gene: EMC7
